Organism: Homo sapiens
Source: Enrichr library LINCS L1000 Chem Pert
Set type: genes differentially expressed after treatment with a drug or compound
Resource: https://clue.io/

Up-regulated or higher (20):
- BNIP3 (BCL2 interacting protein 3)
- CD81 (CD81 molecule)
- NR2F6 (nuclear receptor subfamily 2 group F member 6)
- ARHGAP25 (Rho GTPase activating protein 25)
- KLHL22 (kelch like family member 22)
- ANKRD12 (ankyrin repeat domain 12)
- CDHR1 (cadherin related family member 1)
- OR10J1 (olfactory receptor family 10 subfamily J member 1)
- EP300 (EP300 lysine acetyltransferase)
- C6orf62 (chromosome 6 open reading frame 62)
- CEP97 (centrosomal protein 97)
- NOTCH1 (notch receptor 1)
- ADH5 (alcohol dehydrogenase 5 (class III), chi polypeptide)
- DSG2 (desmoglein 2)
- PNLIPRP2 (pancreatic lipase related protein 2 (gene/pseudogene))
- ITGB3 (integrin subunit beta 3)
- C5 (complement C5)
- NEDD4L (NEDD4 like E3 ubiquitin protein ligase)
- PTK2B (protein tyrosine kinase 2 beta)
- CLN3 (CLN3 lysosomal/endosomal transmembrane protein, battenin)

Down-regulated or lower (6):
ADRA1A ATP6V0A1 ATP8B2 ITIH4 KLF3-AS1 PRR16

Set: CPC006 HT29 6H-mk-0591-80.0
